# GABPA

Organism: Homo sapiens
Source: Harmonizome dataset CM4AI KOLF21J CRISPRi Gene Perturbation Atlas
Set type: gene perturbation
Association: gene-gene perturbation associations by differential expression of gene A following perturbation of gene B
Measurement: gene expression by RNA-seq

GA binding protein transcription factor, alpha subunit 60kDa. This gene encodes one of three GA-binding protein transcription factor subunits which functions as a DNA-binding subunit. Since this subunit shares identity with a subunit encoding the nuclear respiratory factor 2 gene, it is likely involved in activation of cytochrome oxidase expression and nuclear control of mitochondrial function. This subunit also shares identity with a subunit constituting the transcription factor E4TF1, responsible for expression of the adenovirus E4 gene. Because of its chromosomal localization and ability to form heterodimers with other polypeptides, this gene may play a role in the Down Syndrome phenotype. Two transcript variants encoding the same protein have been found for this gene. [provided by RefSeq, Oct 2010] (NCBI Entrez Gene Database, 2551)

Increased expression (257):
PLEK, GJB5, LRRC56, PAX9, PAX6, SIGLEC1, XCL1, RSPO1, SLC30A2, SSTR5, TAL2, CSH2, AZGP1, HGD, FGF21, FGD2, ZNF492, LRRTM2, CD19, PLIN4, FABP1, DNASE1L2, RAX, ZNF467, TCAF2,
RFPL3, BIRC7, EVPL, CHRNA10, FAM9B, RNASE6, RBP4, WFDC13, CD22, CD33, IRX1, IRX5, LOC105378220, ATP1A4, ITGB1BP2, THRSP, TRPV6, RGL4, CPB2, CX3CR1, TCP11, SHE, KRT78, PRDM13, MYO1A,
NEUROD2, SPMIP1, MLN, PAPOLB, DOK7, TSPAN8, VSIG8, SLC22A8, PRG4, LRRC72, GPR132, OR10AG1, AVPR1B, AVPR1A, OTOS, LOC124903233, GNG5B, MINDY4B, CCDC190, TAFA3, CALHM5, SMIM36, CCDC9B, STING1, SQOR,
FAM131C, DDTL, STARD6, VSX2, TRIM67, CSNK2A2IP, RAB44, OR4N2, HDC, ATP13A4, FAM3D, WEE2, GPR75, CKM, CD79A, AWAT2, IL1R1, BLNK, PRR4, PIWIL1, SLC12A3, MYOT, C1QTNF1, MIA, SLC45A2,
PDE1B, ZACN, ICAM4, DEFB134, OR9Q1, HSD11B1, SMIM22, BMX, LHX5, PCDHGB2, NACA2, ENDOU, TBPL2, CSF2RB, CYP4Z1, MT1G, GH2, C11orf42, TMPPE, AMER3, PTGDR, ACSM1, IGFBP1, EFCAB3, TNR,
CALHM3, SLC6A17, LAIR1, TBXA2R, ZNF750, FAM209B, EVPLL, AICDA, ADAM8, ACSBG2, SLC38A3, DPRX, NCR3, CXCR6, QNG1, OTOP3, ANKRD63, BPIFB1, CFAP61, ZNF831, ZPBP, CHRDL2, GOLGA8T, ZPLD1, SNTN,
A1CF, ADAM21, SYTL5, PTPN7, GOLGA8H, PPY, KIF19, GABRG1, CD86, PLA2G2C, CYP3A43, SMPD1, CRTAM, C10orf90, GALNTL5, ADRA2A, SAP25, TRERF1, SLC25A20, VSIG1, AOAH, SLC1A4, ZNF664, BUD31, CIAO2A,
RAB20, TIGD2, RFX7, KRI1, SLC22A13, CRHR1, SOX7, CSTF1, XPNPEP3, SFMBT1, NOSIP, HERC6, ITGB1, BTBD19, HSD17B4, PARP15, GABPB1, COG2, ERI2, RPUSD2, TGDS, NDUFB6, MTRF1L, SLC18A2, PSMA1,
ATP5MC2, KIAA1586, BTF3L4, NMD3, SGSM3, LSM4, ZBTB12, RAMACL, TRIM34, CIMAP2, CRYBA4, MYCBP, C3orf49, SLC5A5, TCEANC, SPIRE2, SIX1, GAPDH, TRIM47, REM2, RRH, IAPP, MRPL13, TGFBR2, PRKG1,
SCAMP2, DPPA5, SPDL1, PCNP, MESD, GMEB1, ARMCX5, WNT9A, APOE, LRP4, TCEAL5, SDHB, MICALL2, DPY19L1, IFT20, TLN2, SLC25A24, NME7, STUM, SCFD2, ATP5MC1, FANCF, CHCHD1, TRIM27, TSEN15,
CPSF2, AFG2A, TOMM40L, COL23A1, DCAKD, DR1, THBS3

Decreased expression (135):
DDX21 KCNB1 SERF1A MMP21 DDIT4L AHSA1 PPIL6 BLMH HSD11B1L MBNL1 PRSS3 LCNL1 PCDHA7 GJA4 ENPP6 MYO7A FXYD2 ZMYND10 CD38 PSTPIP1 VCX ANGPTL7 GPRASP3 RLN1 IQCC
SOX10 CD1D XKR3 BNC1 MEIS1 PLAAT5 RAG2 CATSPERZ OR52N2 MYH7B LOC122526780 GPR34 MYLK4 ELFN1 CAGE1 SCARF1 SDR42E2 C9orf78 SIDT2 RSL1D1 CCDC71L ZNF527 MXRA5 SRSF5 DPP3
RBMS1 YIPF1 NTMT1 KLHDC9 CDIP1 MGAT4C CFAP95 CD247 CILP2 CKMT1B PITPNA TMED7 METTL17 ARSD VAPA ELMO1 SLC22A2 SLC3A1 RFX4 FMO5 SCN7A SPTB GLI2 CBFB PDCD11
PIK3C2A PRPF40A CDC42EP1 B9D2 TCIRG1 NQO1 LMNB2 SCPEP1 GRIK3 CFAP73 HLA-DQB1 CMPK1 TMLHE TMPRSS5 CSDE1 PJA1 RBPMS EXOG STX7 BSPRY MPZL2 SLC12A5 SURF4 PITPNM3 THAP10
MRPL55 PAQR3 ODC1 COL28A1 PACRG UNC50 COQ10A FUT9 HDAC7 SETD3 CRTAP ATP5PF SPAG16 KDM1B IFT81 NSUN3 FAM171A1 MRPS2 PI15 CDK7 LEPROTL1 ELOB DCTN4 GGA3 AP3M2
GNB1L MCM8 ADCY10 ZCWPW1 C5orf47 YKT6 ABCA7 ABHD6 CDS2 SPMIP8
